Organism: Homo sapiens
Source: KEA3, kinase perturbations GEO library
Content: genes that change after a single kinase is perturbed (GEO study)

Genes (325):
ABCC4, ABCE1, ABHD6, ACY3, ADSS2, AGPS, AK2, AKAP19, ALG3, ALKBH2, AMD1, ANKLE1, AP1S3, ARHGEF3, ARRDC4, ASCC3, ASMTL, BCAR3, BCAT1, BCS1L, BRIX1, BYSL, C11orf24, C8orf33, CAD,
CALR, CAMKMT, CAMP, CARNMT1, CBS, CCDC86, CD247, CD320, CDC25A, CDC6, CFAP418, CHAC2, CHCHD4, CHID1, CLIP4, CMPK2, CMSS1, CMTM8, COA7, COQ3, CPOX, CTPS1, CTSC, CTU2, CYB5D1,
DCAF17, DCN, DDN, DDX10, DDX19A, DDX21, DDX55, DEPTOR, DESI1, DHCR7, DLAT, DNAJC12, DNER, DUS3L, DUS4L, DUSP2, DUSP7, EBNA1BP2, EIF2B3, EMB, ENDOD1, ESF1, ETS2, EXOSC5, F12,
FAIM, FAM162A, FAM81A, FAM89A, FANCB, FARSA, FARSB, FASTKD2, FBXO6, FCRLB, FKBP4, FLAD1, FNDC1, FXN, GALNT12, GALNT3, GART, GATM, GCFC2, GEMIN5, GEMIN6, GFM1, GLRX2, GMDS, GNL2,
GNPDA1, GPATCH4, GPD1L, GPER1, GPR82, GRPEL1, GSPT1, HAUS6, HEATR1, HEATR3, HEMGN, HK2, HSD17B6, HSPA5, HSPA9, HSPE1, IDH3A, IFI30, IFRD2, IPO11, IPO4, IRF2BPL, ITGA4, ITGB2, KBTBD11,
KBTBD6, KCNK12, KDSR, KLF10, KLHL23, LIMA1, LINC00487, LINC02909, LRP8, LTV1, LYAR, MACC1, MACIR, MAGOHB, MAK16, MANEAL, MANF, MAT2A, MECR, METRNL, METTL1, METTL8, MFSD6, MIMS1, MIR17,
MIX23, MRPL4, MRPS2, MRTO4, MTFMT, MTHFD1L, MYBBP1A, NADK2, NAF1, NANP, NAT10, NCBP1, NCEH1, NDUFAF4, NEXN, NIP7, NLN, NLRP11, NLRP4, NOLC1, NOM1, NOP16, NPM3, NTHL1, NUDCD1,
OAT, OGFOD1, OTUD6B, OXNAD1, PA2G4, PAK1IP1, PDCD2L, PDE12, PDE9A, PDIA5, PDP2, PDSS1, PDZRN4, PFAS, PGAM5, PHB1, PIGW, PITX1, PLD6, PLEK, PNO1, PNP, PNPT1, PODXL, POLR1A,
POLR1B, POLR3G, POP1, PPARGC1B, PPIF, PPRC1, PRDM10, PRKAR2B, PRKCD, PRMT3, PRMT5, PSME3, PSMG1, PTCD2, PUM3, PUS1, PUS7, QDPR, RABEPK, RECK, RFESD, RIDA, RIOX2, RPF2, RPL27A,
RPL37A, RPP40, RRP15, RRP9, RWDD1, S100A4, SACS, SCAMP1, SDF2L1, SDHAF3, SEH1L, SERBP1, SERPINA9, SFXN4, SH2D3A, SIAH2, SIGMAR1, SLC16A1, SLC19A2, SLC25A32, SLC25A37, SLC25A43, SLC27A5, SLC30A1, SLC39A4,
SLC3A2, SLC5A6, SLC7A11, SLC7A5, SLCO4A1, SMIM13, SPP1, SPTY2D1, SRFBP1, SRM, SRPRB, ST8SIA5, STIP1, SURF6, SUV39H2, TAF1A, TAF4B, TAMM41, TBC1D30, TBC1D4, TEX2, TFB2M, TFEC, TFRC, THEM4,
TIMM44, TIMM50, TIMM8A, TIPIN, TMEM147, TMEM185B, TMEM200A, TMEM255A, TMEM33, TMEM38B, TOMM70, TRAP1, TRIM65, TRIM9, TRMT10C, TSEN2, TSR1, TTC27, TTLL12, TWNK, UAP1, UCHL5, UNG, UTP14A, UTP15,
UTP20, UTP25, UTP4, WDR3, WDR36, WDR4, WDR43, WDR46, WDR75, WDR89, YIF1A, YRDC, ZFP69, ZFP69B, ZMYND19, ZNF165, ZNF30, ZNF485, ZNF552, ZNF57, ZNF593, ZNF814, ZNHIT6, ZNRD2, ZPBP2

Set: SYK DRUGINHIBITION HUMAN GSE43510 SAMPLE 2060
